Organism: Homo sapiens
Source: BioGRID ORCS
Library: Human CRISPR Library v.1.1 (CRISPRn, knockout, Cas9)
Format: Pool, negative selection
Genes scored: 17995
Analysis: BAGEL
Hit criterion: Score.1 (Bayes Factor) > 0.0
Study: Behan FM (2019), PMID 30971826

Hits (2030):
PLGLB2, ATP5F1A, SRP68, PDCD7, RPLP2, SMC1A, PRPF31, POLE, CTR9, FCF1, PSMA1, EPRS1, CDC7, CNOT3, PPIL2, POP1, TOPBP1, GEMIN6, EIF2B2, TRMT5, DYNLRB1, EIF5A, NKAP, TAF1C, NIFK,
ALDOA, RFC5, POLR1B, CPSF2, SLU7, TONSL, GUK1, TUBG1, SMC3, CLNS1A, TRIAP1, PSMD13, PDCD11, ERCC2, RNGTT, LCE1E, CHCHD4, ISG20L2, OSGEP, SNAPC3, PSMC3, FBXO5, PPIL4, CDK2, ATP6V0D1,
OPA1, ATP6V1A, CAPZB, NGDN, LETM1, GPI, PITRM1, VRK1, GINS4, CDC16, SEH1L, EXOSC8, MPHOSPH10, CHMP6, UBE2N, NCAPG, COPG1, EIF4A3, NOL9, PLRG1, CENPK, LSM7, PSMC2, PSMB6, PSMB4,
PSMB3, PSMA7, PSMA6, PSMA4, PSMA3, PSMA2, PRPF38A, PRPF19, PRELID1, PPAN, POTEM, POLR3A, POLR2L, POLR2K, POLR2F, POLR2D, POLR2C, POLR2B, POLR2A, POLR1A, POLD1, PMPCB, PMF1, PLK1, PHF5A,
PHB2, PHB1, PES1, PCNA, ORC6, NUTF2, NUF2, NUBP1, NSL1, NSF, NPIPA5, NOP58, SNU13, NEDD8, NEDD1, NCBP2, NCBP1, NCAPG2, NAT10, NARS1, CIAO3, NAPA, NAA50, NAA38, MZT1,
MIS12, MFAP1, MED6, MED31, MED20, MDN1, MCM7, MCM5, MARS1, MAK16, MAGOH, MAD2L1, LSM3, LSM2, LRR1, LONP1, KIF23, KIF18A, KIF11, KARS1, ISCU, INTS7, IARS1, HSPE1, HSPD1,
HSPA9, HNRNPL, HMGCS1, H2BC15, H2BC7, H2BC3, HEATR1, HAUS6, GSPT1, GPN2, GPN1, GINS2, GGPS1, FAU, FARSB, CIAO2B, FAM86B1, ESPL1, ERH, ERCC3, EIF4E, EIF3I, EIF3F, EIF3B, EIF2S3,
EIF2B5, EIF1AX, EEF2, DTL, DMAP1, DHDDS, DDX56, DDX49, DDX47, DDB1, DBR1, DARS1, DAD1, CTDP1, CSE1L, CRNKL1, INTS11, CPSF3, COPS5, COPB2, COPB1, COPA, CHMP2A, CHAF1B, CDK7,
TSLIG1, CDK1, YARS1, CDIPT, XRCC6, CDC27, XAB2, CDC23, WEE1, CCT8, WDR75, CCT6A, WDR43, CCT3, WDR1, CCNK, WDHD1, CCNA2, VPS25, ZNG1A, VCP, BUB3, VARS1, BRF2, UTP6,
BIRC5, USP39, BCL2L2-PABPN1, UFD1, BANF1, UBL5, AURKB, UBE2M, ATR, UBE2I, ATP6V0C, UBA52, ARMC7, U2AF1, ARL2, POLR1F, ARIH1, TUBGCP4, ARF4, TUBA1B, AQR, TTC27, ANAPC1, TRMT112, ALG2,
TRAPPC3, ALG1L1P, TRAPPC1, ACTR10, TOP3A, ACTL6A, TOP2A, ABCE1, TOE1, ABCB7, TIMM9, THOC2, TCP1, TBL3, TBCD, TBCB, SRSF7, SRSF3, SRSF2, SRP54, SRP19, SPC25, SPC24, SOD1, SNW1,
SNRPG, SNRPF, SNRPE, SNRPD3, SNRPD2, SNRPD1, SNRPA1, SNRNP25, SNRNP200, SMU1, SF3B5, SF3B4, SF3B3, SF3B6, SF1, SEC61G, SEC61A1, SEC13, SARS1, SACM1L, RUVBL2, RTF2, RSL24D1, RRM1, RPSA,
RPS8, RPS7, RPS6, RPS4X, RPS3, RPS29, RPS28, RPS27A, RPS23, RPS21, RPS20, RPS19, RPS18, RPS16, RPS15A, RPS15, RPS14, RPS12, RPS11, RPP38, RPLP0, RPL7A, RPL7, RPL5, RPL38,
RPL37A, RPL34, RPL32, RPL31, RPL30, RPL3, RPL27A, RPL26, RPL23A, RPL23, RPL21, RPL19, RPL18A, RPL18, RPL17, RPL15, RPL13A, RPL13, RPL12, RPL11, RPF2, RPAP1, RPA3, RPA1, RINT1,
RGPD6, RCC1, RBMX, RANGAP1, RAN, QARS1, PUF60, PSMD2, SEM1, DCTN3, RBX1, THG1L, ELL, UXT, INTS9, GTF2A2, CARS1, POLR2G, MCM6, GINS1, DHX15, SUPT5H, NUP85, TRAPPC8, PRELID3B,
LTO1, KAT8, SMC4, GTPBP4, GTF2E1, RPL24, POLD2, LSM5, PPWD1, RRN3, PAFAH1B1, GTF2E2, ANAPC10, TIMM10, POLR3H, PAF1, BUD23, TAF6, DDX54, DNAAF10, EEF1A1, KDSR, VPS28, RSL1D1, NOP16,
EIF3D, CHEK1, ANAPC4, NELFCD, MTREX, EIF5, GPKOW, EXOC3, POLRMT, PAM16, RACK1, RPL4, TSG101, SKA1, ZRSR2, EIF3A, BYSL, PFDN6, PSMD6, UTP15, DDOST, AARS1, EIF3CL, CCNH, PRPF8,
HCFC1, UBA1, TRAPPC11, SRSF1, MED28, RPL36, RPA2, ALG1, EIF6, USP17L5, NSA2, TSR1, COPS6, OGT, VMP1, RFC2, ZBTB11, LSM4, BCAS2, MYC, GEMIN2, RPLP1, PSMA5, TXNL4B, MED4,
DKC1, PSMC6, RBBP5, PSMD12, PRPF4, CDT1, PPIA, WDR18, RPL8, NAPG, LAS1L, RCL1, AATF, BRD4, DCTN6, ARFRP1, PSMG4, HJURP, DHX37, CLP1, PCBP1, CENPA, RPP30, GTF3C1, SF3A3,
RBBP4, PSMD11, PPP1R8, WDR12, UTP25, CDK9, ARCN1, PMPCA, ACSL3, HAUS1, ECD, NMD3, TARS1, PRIM1, POLR3B, PWP2, IGBP1, NUS1, AURKA, PRMT1, POLR2H, TIMM13, RAE1, POP5, VCY,
PRAMEF6, LYRM4, RPL6, ILF3, WDR33, ORC5, NVL, EFTUD2, HSCB, GTF3A, SPCS3, SUPT6H, SCAP, GEMIN5, CDS2, EXOSC3, PNO1, PCYT1A, TAF1A, UBTF, NOL8, CDC20, NCAPH2, AFG3L2, PMF1-BGLAP,
NOL6, RPL10A, PKMYT1, ATP5F1B, COPS2, TUBGCP3, POLR2E, DYNC1I2, USPL1, CDC45, ZPR1, PGK1, GRPEL1, RPS2, NOP10, RPS5, NUP160, GEMIN8, EXOSC9, PRC1, GRWD1, SAP30BP, CDC5L, RNF20, E2F3,
GNB1L, CFAP298, PRPF18, TNPO3, HAUS7, METAP1, ILF2, SPDL1, MCM2, KIN, LSG1, MEPCE, BRF1, ACO2, ELAC2, PSMB2, PDRG1, PHAX, EXOSC2, SSRP1, SETD1A, IDH3A, ATP6V1B2, CDC37, RPL14,
GTF3C5, ANAPC5, CEBPZ, CTCF, SYF2, CKAP5, NUP155, SAE1, TAF1B, ZBTB35, PAK1IP1, NDOR1, MAD2L2, DDX11, AAMP, COPE, THOC5, PPA1, NOPCHAP1, RBM25, SYMPK, PREB, DHX8, POLR1E, UPF2,
COPZ1, WDR70, TUT1, H2AC14, POLR3F, UTP20, NOP56, ZNF407, SART3, PNPT1, IPO11, WBP11, INTS15, RRS1, KCTD10, UTP23, RACGAP1, NOP14, THOC1, NUP205, PSMD3, HAUS5, PKM, HYPK, DTYMK,
U2AF2, SRFBP1, RRP7A, HTATSF1, MCM3AP, PCID2, DIMT1, TRAPPC2, LUC7L3, DDX21, THOC3, POLR3E, SRBD1, NRF1, PGD, CINP, EIF4A1, HNRNPK, DYNC1H1, SRRT, YBX1, SAMM50, COPS4, SDAD1, MED21,
YAP1, TFDP1, UBA2, NOB1, GPHRA, SMG5, COPS8, KPNB1, UPF1, TBCA, TUBGCP6, TSR2, NOM1, DDX20, PNN, NRDE2, ICE1, SNRNP27, SPRTN, WDR77, SUPT16H, HINFP, CCT4, TELO2, EIF3C,
TBC1D3F, ATP5PB, MED11, PAXBP1, RMP24, NAA15, XRN2, NBAS, SLC7A6OS, TAFAZZIN, TFIP11, BRIX1, SNRNP70, MAT2A, MMS19, ALYREF, SGO1, GTF3C2, SKIC8, SCFD1, LSM6, CUL3, GRB2, INCENP, SCD,
RPS13, PSMG3, ORC4, ANKLE2, TOMM22, CCNL1, SSU72, MTOR, TICRR, SNAPC4, PSMB5, CENPM, ZCCHC9, CDC42, UTP4, RPL35A, POLR2M, GNL3, HAUS3, SUPV3L1, SENP6, GTF3C4, TP53RK, CENPW, PRPF40A,
CIAO1, ATP6V1C1, CCDC59, GPS1, PYROXD1, URB1, KIF4A, PDPK1, ERVW-1, TPR, GTF2B, DDX59, RRP1, CDK12, RBBP6, TRNT1, GABPA, DONSON, INTS10, PPP1R7, SYS1, ZNF574, WDR25, RPP14, ZCRB1,
RBBP8, CSTF3, RNF4, RPL27, HAUS4, LARS1, ATP6V1E1, VIRMA, EFL1, POP4, RRP15, SNAPC5, WDR3, RFC4, TERF1, SF3B2, ENY2, POLR3K, CDK11A, NUDT21, EIF2B4, STX18, DHX36, HMGCR, CHAF1A,
TAF1, ABT1, SPCS2, PSMD7, HARS1, BMS1, POLA2, PSMB7, DDX6, CWC22, NCAPD3, RBM17, DDX18, RRM2, RPL36A, MCRS1, BCCIP, SRPRB, CACTIN, DDX24, CRLS1, TOP1, FNTA, CLSPN, GBF1,
RARS1, ZNF335, CENPC, CIAPIN1, SNRNP35, PRPF38B, SF3B1, DUT, CPSF1, NUCLEOLIN, DNAJA3, UTP11, XRCC5, MED27, PPP1R12A, POLD3, TARDBP, POLR1C, RHEB, ATP5MG, UTP18, NCAPH, CDC6, ATXN10, SRRM1,
CDC123, MVK, AFG2B, CENPL, NUP88, RABGGTA, MIS18BP1, ALG11, INTS2, RGPD2, MBTPS1, ELP4, POP7, CDC73, U2SURP, GAPDH, RPAP2, EXOSC6, KNL1, CRCP, SMC2, DIS3, BOP1, WDR36, USP5,
TOMM20, ATP2A2, RBM28, EXOSC4, EXOSC7, ANAPC2, AKIRIN2, MRPL34, LTV1, POTEG, TEX10, TUBGCP2, NPLOC4, POLR3C, KRTAP5-10, NOP53, SDE2, KANSL2, FAM32A, RIOK1, TTI1, RPN1, EBNA1BP2, INTS4, THOC7,
ZNF236, ISY1, BNIP1, GTF2A1, SIN3A, GEMIN7, PSMB1, RPS24, INTS6, DHX9, GOLT1B, DNAJC19, RRP9, SHQ1, EAPP, ZNHIT2, GARS1, SOD2, GTF3C3, NELFA, USP10, MED30, UBR4, ELP6, CCNB1,
SKP2, PABPC1, INTS3, RABGGTB, RNF113A, SLC35B1, MED9, LIN52, POLR2I, NLE1, SS18L2, CDC26, GTF2H2C, INO80, SNAPC1, SF3A2, PFDN2, RFC3, YKT6, RAC1, SBDS, YY1, CCT2, SPOUT1, UBE2C,
NOL10, FARSA, CENPE, HAUS2, MED22, SUGP1, RPF1, EIF3J, TIMELESS, PSMD1, WARS1, CCT7, SKP1, URI1, TXNL4A, RUVBL1, RPS9, PSMD14, PPP2R1A, PPP1CB, IMP3, ETF1, EIF2S1, EIF2B3, DDX10,
CTNNBL1, CENPN, YJU2, DDX41, KANSL3, BET1, NUP107, ACTR2, EIF1AD, DNM1L, GEMIN4, NOP9, TRAPPC5, EEF1B2, RAD51, RBM19, THAP1, CLEC18C, ELP3, NELFB, SNRPB, TUBA1C, DPH3, DDX52, ATP5F1D,
RBM42, NOC2L, GGTLC2, DDI2, GTF2H1, RTCB, RPTOR, TPX2, EXOSC5, INTS13, MPHOSPH6, DHX38, SRPRA, TPI1, KRR1, TIMM29, MRPS21, INTS8, TRRAP, SON, RNMT, POLA1, HUWE1, ELP1, ATP6V1G1,
ZNF830, ORC1, NPM1, TOMM40, SRSF11, MMS22L, DPAGT1, WDR82, GNL2, TAF12, POMP, PPP1R10, IMP4, TIMM44, NUP133, PABPN1, DSCC1, IARS2, CHERP, DDX27, SRCAP, VPS13D, DSN1, H2AC16, MAX,
RPL37, BUD31, RMP64, NUBP2, NIP7, MRTO4, TXN, DDX5, SF3A1, SNAPC2, ELP5, RPL35, ELOC, PSMC4, RPS19BP1, INTS1, RIOK2, DHX33, RPL7L1, HSP90AA1, MED29, DNAJC17, UBA3, BUB1, GINS3,
GMPS, PLK4, ANLN, TAF7, SMC6, ELP2, ACTB, DHX16, MFN2, CHMP3, MBTPS2, WTAP, RHOQ, AFG2A, RPP21, POLE2, H2BC9, CDC40, EIF3E, POLR3D, ATP6V1D, PPP1R2, NUDC, FDX2, NUP58,
PRMT5, PGAM4, INTS5, UBE2S, WAC, DNMT1, TAF10, DDX23, MCM4, GMPPB, NOL7, ASCC3, MAP3K7, YAE1, ATP5PD, CENPI, NUDCD3, CCAR1, CSTF1, MYBBP1A, LSM10, OIP5, TTC1, COPS3, SART1,
TAF5, SMG7, LRPPRC, MTPAP, KRTAP9-4, MASTL, SSB, NAA10, MARS2, SEC11A, ATP6V1H, RPL22, 729574, ESS2, TIMM22, MCPH1, NHP2, TRIM49D1, GOLGA6A, UBB, CCDC12, TTK, ARGLU1, PISD, LCE1A,
SRP9, METTL14, CEP192, ABCF1, TUBB, UTP14A, PCF11, SLC39A7, PRPF6, SLC9B1, CCT5, ACTR8, MRPL37, HAUS8, TPRKB, CHMP7, MNAT1, RAD21, THAP5, MED26, ISCA1, EEF1G, DHPS, RBMX2, ACTR6,
NUP214, LCE1F, PWP1, MCM3, USP1, WBP1, OSBP, TBL1XR1, GOSR2, BRI3, PELP1, JTB, URB2, MRPL47, KRTAP21-1, YARS2, RNPC3, DCTN2, DNAJC8, TAF8, CLEC18B, MED17, MRPS12, LSM11, PSMC1,
SNRNP40, ACTR1A, ESF1, TTI2, GFER, SMNDC1, BUD13, AHCTF1, RBM48, METTL16, TMA16, RNF103-CHMP3, DCTN5, COG1, NUP62, ATP5F1C, PRPF3, TBCE, PTPN11, TMEM183A, SLC33A1, USE1, SMG6, GLE1, CXXC1,
RPAP3, HNRNPC, UBE2L3, MED10, TFB2M, MCM10, KRTAP5-1, H2AC15, ORC3, IFITM3, GABPB1, BANP, INO80B, NPAT, H2BC4, FSAF1, ZNF593, AMY1B, CLTC, NUFIP1, NFYC, POTEJ, RRP36, NDC80, ATP6V1F,
CUL1, MYH9, H3-4, INTS14, NOC4L, RABL2A, ALG13, ZBTB17, MRPL43, KRTAP5-6, DOHH, KRTAP5-11, SARS2, SFSWAP, ZWINT, MRPL58, MED7, NOL12, DUXA, FBXW11, NFS1, SSBP1, ZMAT5, ATP5PF, DR1,
NAA20, LSM12, TBCC, RBMXL1, TMEM242, SMC5, WDR55, ISY1-RAB43, MRPL41, ALG14, EIF3G, CSNK1A1, AQP7, MTBP, NFYB, TLK2, NACA, TSEN2, SRP72, PPIE, HMGA1, PSMD4, CRCT1, H2BC13, HNRNPM,
CMTR1, YTHDC1, TAF1D, NFYA, DSCR4, RNF40, DNM2, CFLAR, H2AC6, COG3, ATP5PO, RTF1, HNRNPA1, RPE, PNISR, H2AB1, COX17, RFT1, SFPQ, TANGO6, NSMCE3, RNPS1, FIP1L1, ZNHIT3, WDR5,
RIMBP3B, EIF5B, NOC3L, SKA2, DYNLL1, RBM8A, G6PD, DDX46, GMNN, VPS35, MRPS22, PARL, LAGE3, RPS10, TIMCC, ZNF207, DDX55, EIF4G1, H2AC17, SUDS3, SUGT1, SRSF10, STEEP1, TRAPPC2L, TFAM,
MRPL55, ECT2, MED14, MRPS33, DNAJC2, WDR48, NUP54, CYCS, GTF2H2, SLBP, CDCA5, CPSF6, CTAG1B, RAMAC, EIF2S2, YPEL5, PSG2, DDX28, MRPS14, KRT81, SPRR1B, EIF5AL1, GPN3, KANSL1, TTF1,
H2BC11, ING3, FAHD2B, EXOSC10, SAP18, TGS1, MRPL36, RFC1, TAMM41, PTMS, TTC4, RPL10, TRMT10C, FBXO42, TADA2A, PGGT1B, BARD1, RRAGA, MRGBP, RNF168, DHX30, MATR3, AGAP7P, GPX4, MT1E,
RPN2, GNL3L, DHFR2, ZC3H18, TAF2, MIS18A, ZZZ3, OTOP1, DNAJC9, ANAPC11, ZNF492, FXN, NIPBL, WDR7, IPO9, ANKRD36, H2BC6, PQBP1, TRAPPC13, MOB4, MRPS25, CENPH, H2AC12, ZC3H8, MED18,
SMG1, HNRNPU, TUFM, NAA25, RPL28, CCDC86, NUP93, MRPL23, SNIP1, CDCA8, SEC61B, NOLC1, MRPS18C, KLF16, ZNG1C, YEATS4, YEATS2, MRPL17, SNUPN, TMA7, DCTN1, ATRIP, NUDT4, CTU1, MIX23,
KIF20A, C19orf25, MRPL10, BRD7, AP2S1, PDCD5, LIN9, KAT5, CHMP4B, TSEN34, ARPP19, CNOT7, TIPIN, MSTO1, MRPL9, CWF19L2, DPY30, NAE1, METTL15, SSX2, TRAIP, H2AZ1, ZNF148, ANAPC15, PRAC1,
MCMBP, MRPL27, WAPL, TXNRD1, COXFA4, SHOC2, MRPS28, MRPL51, MRPL32, GFM1, REV3L, MRPS5, ADAT3, MOCS3, CWC25, POLR1D, ZC3H13, XAGE3, ZNF622, METAP2, SMS, MRPL38, SMARCA5, RMI1, MRPL46,
ZNHIT6, POTEI, LAMTOR3, ARL1, FAR2, TCERG1, UBE2V1, UBE2NL, SEC63, PPP1CA, CCDC174, AP1S2, COX20, SVBP, E4F1, TMED10, TRIM49, NAF1, HSPA8, USP36, NDUFAB1, TSEN54, CNOT1, PPRC1, GLRX3,
MRPL18, CHTF18, XRN1, RPP40, RTRAF, AK6, SLC25A38, FAM86C1P, BTAF1, RAD1, TCOF1, ATP5MGL, GGTLC1, FKBP1A, PMVK, RRP12, PTP4A1, UBC, BRD8, SCYL1, KRTAP12-4, LANCL3, ESCO2, PRR13, LARP1,
RAD9A, HYOU1, HNRNPF, TUBG2, WDR74, ADH5, PTMA, YME1L1, SOFU1, PSG4, AP2M1, SCGB1C1, CFAP20, UTP3, RDM1, GAR1, PSMD8, DEXI, BTF3, H2AC4, DNAJA1, SMARCE1, PNKP, KTI12, HSPA5,
POLE3, GTF2H3, ATP6AP2, SBNO1, BCLAF1, FAM25A, EIF4B, SPCS1, C1D, EIF4E2, TARS2, TRIM61, NDUFB9, KRT8, EIF3M, NSMCE4A, NDUFB3, SLC39A10, HSD17B12, DHFR, UFC1, GOT2, NASP, STARD7, CNOT2,
MRPS30, EWSR1, ICE2, PFN1, COG6, SURF6, UQCRH, RPL36AL, TAX1BP3, ZNF85, CRIPTO, ZNF658, COX6B1, MRPS34, EIF2B1, NADK, CTAGE9, AIRIM, MED1, NRBP1, KRTAP4-11, SLC25A5, BCL2L12, PRDX3, ITGAV,
TRIM43, CSRP2, CFL1, ARID2, RIF1, HSD3B1, SLIRP, NUDT16L1, XRCC3, MED8, CRKL, RBM22, RAD52, KRTAP5-3, PRB1, EPC2, YWHAZ, ACLY, LCE2C, PIGY, ACTG1, KRTAP5-8, KRTAP19-6, ARHGAP24, MDGA2,
HDAC3, CMC1, BRCA1, IPO13, CCDC6, CTU2, BCL2L1, ZEB2, JUN, EIF3H, PRCC, CNTNAP3B, IMPDH2, CENPT, SRSF6, HIGD2A, CCDC107, CXCL2, NSUN4, DPH1, PSMF1, PPIAL4G, PA2G4, VPS72, ATP23,
NSMCE2, TRPM7, ZNF143, CEPT1, MRPL28, NXT1, AK2, IK, TAF13, SNAPIN, MCTS1, FAM204A, BACC1, KIF22, MTG2, EGR2, CXADR, H2BC8, DDX1, IPO7, NDUFA5, PRPF39, SRF, VPS54, FTSJ3,
FOXM1, KAT2A, H3C1, DDX39B, TMEM185B, ITM2B, PELO, ISCA2, MRPS10, LCE2D, DRD5, POLQ, EEF2KMT, C3orf38, NRAS, USP37, AKR1B15, QRSL1, RAB1B, RCC1L, CSNK2B, SRRM2, COX7C, CMPK1, PKN2,
SPRR2G, POTED, VDAC2, IKBKG, FNTB, EIF4G2, DDX3X, FBL, FOSL1, LDHA, RTEL1, COQ4, VPS41, C3orf36, AMD1, LIMS3, H3C13, ALG10B, METTL3, NUP43, NELFE, IER3IP1, CTDNEP1, MKRN1, PDE6H,
TMEM167A, ALG10, DNAJC11, ZNF98, MRPL42, NSMCE1, WDR46, EIF1, HNRNPH1, NUP50, PBX2, MRPS35, KRABD4, ARPC2, NUP35, CD3D, NCOA4, SPRING1, PSG5, TEX13B, SNRPC, ZNF730, TUBGCP5, RNF8, NUP98,
ATAD3A, FDXR, BNIP3, EPCAM, ERAL1, RAB40A, MRPL53, PYURF, PDSS1, MRPL3, PGAM1, PLAC9, BUB1B, CH25H, PDCL, NUPR2, CELSR2, ASH2L, NFE2L3, RBM39, MRPS6, MTRF1L, HIKESHI, OTUD5, SSX4,
EIF3K, MRPS31, H4C2, HMGB3, SUZ12, ZNF141, WDR24, DCP2, KRTAP4-8, HNRNPCL1, NUTM2G, UBQLN4, AARS2, UNC50, BORA, ZNF468, NUMA1, TRAM1L1, SUPT4H1, DROSHA, CHTOP, SDHC, MRPL50, SNRPA, C2orf68,
HMGB1, FAM91A1, POU5F1, CPSF4, KRTAP21-2, LCE5A, MAEA, URM1, DPM3, USP17L10, ERCC6-PGBD3, NDUFA11, DNLZ, PSMC5, AJM1, SEC62, F8A3, MRPL16, TEAD3, STIL, PABIR1, PTPMT1, CCDC144NL, FERMT2, TIMMDC1,
AIFM1, RAB1A, OXA1L, TBP, H3C14, PRP4K, ZNF212, C9orf78, ZNF285, A1BG, RTTN, PLG, DGCR8, RPL26L1, VPS29, RANBP2, ACIN1, PARN, RBM15, MRPL45, CEP290, NOTCH2NLA, COG7, NDUFB7, LMNA,
MRPL54, TCEAL3, ERCC6L, INTS12, MRPL44, FAM168A, INS, PROS1, RBM14, PPA2, ACSL4, CDC25A, PRAMEF22, H2AJ, CHCHD3, TMPRSS13, TKT, TUBB2B, MRPL20, SEC16A, PAK1, ZRANB2, OLA1, PRKRIP1, CROCC,
RILP, GTF2F1, STX5, LIMD2, SPANXA2, CENPF, DMRTC1, BRD2, ZNF559, METTL5, SCAF1, PDE12, ZFC3H1, VDAC1, PLEKHM1, SIGLEC11, ARHGAP21, NDUFS2, NUDT11, ARHGAP29, UQCRQ, GDPD2, PLA2G12A, MAP3K4, C1orf52,
DNAJB11, WDR73, NAA30, TRMT6, EBPL, NACA2, CCDC144A, EIF1AY, COG4, GTF2F2, EHMT2, RFPL4AL1, PPID, USB1, ADCK2, UCHL5, TRAPPC4, ZNF273, RABL3, EXTL3, PPP1R14B, IQCJ-SCHIP1, MRGPRX3, NDUFB5, USP32,
COQ2, TSC22D2, GOSR1, RNF11, MRPL19, GNG5, KPNA4, KCMF1, PRRC2C, TWNK, TIMM8A, ATP6V0B, ERICH6, SPMIP10, HSBP1, BRI3BP, FRG1, CHCHD1, COIL, XCL1, TRIM48, FAAP20, PI4KA, AP3B1, CCDC158,
DCPS, PRDM10, ZNF729, HSD17B10, DUSP1, CLDND2, H2BC5, COMMD5, HSF5, LIMS4, CKS2, COX19, SPDYE1, SLC25A3, TIMM50, RALBP1, SNX19, YIPF5, TPT1, LILRA6, BRWD1, IGF1R, C16orf90, LGALS9C, PDS5A,
MTIF2, SINHCAF, PPAT, TIGD1, CASTOR3P, UQCR11, PDPR, PNMA6A, LTB4R, H4C3, POM121C, MAGEA9, DGCR6, RBM7, ELF2, NOL3, RAB6A, MRPL2, IFITM2, NRDC, SMAD4, FANCM, CIAO2A, YLPM1, MST1,
GADD45GIP1, RNASEK, FABP5, FAM156A, CIP2A, WARS2, VDAC3, CENATAC, PINX1, MTFMT, COX6A1, H2BC12, HLA-A, MRPS17, H3-3B, RALGAPA1, RELA, MAFF, UBA6, LARP4, ZDHHC20, HNRNPD, DHX57, ZNF780A, AKIP1,
FOXN3, TSLIG3B, CNTNAP3, PDCL3, LAYN

Screen: Cell-essential genes in NCI-ADR-RES
Genes with a Scaled Bayesian Factor (BF) greater than 0 were identified as fitness genes (hits) for this cell line in this CRISPR screen. The modified BAGEL analysis computed gene-level BFs by the sgRNAs by averaging them instead of summing them. A 5% FDR threshold was used.
Cells: NCI-ADR-RES (OVCAR-8)
Setup: Timecourse, 14 Days
Phenotype: cell proliferation
